Organism: Homo sapiens
Source: Harmonizome dataset LINCS L1000 CMAP CRISPR Knockout Consensus Signatures
Set type: gene perturbation
Association: gene-gene associations by differential expression of gene A following perturbation of gene B
Measurement: gene expression by L1000 assay

Increased expression (250):
KRT14, IFI27, HSPA1A, KRT17, DSP, SCGB2A2, SLC38A1, NEAT1, PLAAT3, ADIRF, XIC, DNAJA3, ISG15, S100A2, SNAI2, SLPI, IFI44L, TIMP3, KRT7, SFN, EZR, HMOX1, TENT5A, SWAP70, HSPH1,
SOX4, AMIGO2, SERPINB5, TIMM22, GOLGA8A, PPL, STC2, H1-2, SNX11, FABP4, NNMT, SPINK1, IER5, GADD45A, TM4SF1, SCGB1D2, USP7, DNAJC2, TFRC, H2BC12, BRD2, MYO1B, KRT16, RRAGC, HSPA6,
NFKBIA, CXCL10, IFI6, KRT6B, ABCG1, PLK2, POLR2D, TOX3, WSB1, RND3, FNDC3B, FTH1, MCM2, MIR22HG, LIMCH1, RAB9A, PEG10, COMP, TSC22D2, DDX3X, KRT5, FABP5, RPS27L, SCGB2A1, PERP,
ADGRF5, CXCL13, TMEM45A, PHACTR2, MET, EMP1, DNAJA1, KRT8, RALA, CCL19, FN1, RABGGTB, PRSS23, MYLIP, CA12, CDKN1A, CLEC3B, H2BC5, MYC, TACSTD2, AMDHD2, EIF1AX, MXRA5, PNN, CXCL14,
BTG1, MX1, SEPHS2, ABLIM1, LRRFIP1, TNFRSF12A, WASL, PMAIP1, ARMCX3, SMC1A, MPC2, INHBB, CHORDC1, SFRP4, KIF1A, HSD17B2, KRT23, KRT6A, GNAS, DOCK9, NUPR1, SDC2, CTNND1, CTSD, MFAP5,
FGG, IFIT3, SERPINH1, OFD1, MBL2, GPR137B, GPNMB, TASOR2, USP3, RFTN1, DCLK1, BEX1, PMP22, CBX1, SLC75A1, LIMS1, PLOD2, BRD4, DYNLL1, TNFAIP6, STK26, SENP6, TAF9, ACKR3, SLC20A1,
RGS16, C21orf91, PLXND1, PAPSS2, ELOC, ZBTB35, NDE1, SERPING1, SPINK2, SLC2A6, VTN, GPRC5A, MINK1, TRIM29, EPS8, ELOB, MAPK6, DYNC1LI2, EIF5, LRRC1, KLF5, HSPB8, AKAP9, SQSTM1, CYP27B1,
PKD1P1, FHL2, PAX5, TUBA4A, HNMT, CRYAB, CST6, AREG, THBD, IFIT1, NPIPA1, SGCE, LOX, PIEZO2, PCDH17, CHIC2, SPAG9, RND1, KLF6, ADM, DCTN6, ZCCHC2, GADD45B, SLC39A14, SMAD7,
HSPE1, FOXD1, GSK3B, LRP8, IRF7, S100A14, ANKRD12, PLS3, ORM1, NPEPL1, PLEKHM1, DDA1, GOLT1B, FOXO1, JUNB, KLHL24, GCH1, TAF1D, CCNA2, MARCHF3, PSMA7, PTK2B, CCN3, MAFG, RSRC2,
GRAMD2B, GAREM1, SRSF10, HPGD, SLC2A1, DUSP5, KLF9, BMAL1, ELF4, TIPARP, IGF1R, EGR1, ID3, TNS3, MTF2, BCAS4, CTTN, RBM34, CEBPG, CKS2, JUP, TUFT1, VAMP8, COXFA4L2, KLF4

Decreased expression (249):
HBB, GAPDH, LCN2, SNCA, CASP10, RPS4Y1, EIF1AY, KDM5D, CSGALNACT1, SVIL, DES, ACP3, OLFM4, RNF144A, CHKB, HBD, PBX1, TADA2A, PLN, DLGAP5, SIRT3, SORL1, CPVL, DPYSL3, SLC4A1,
PRKCA, RARRES1, SLC6A8, LGALS1, WNT5A, NQO2, ACTG2, LYZ, DLK1, H1-10, PDE4B, PDZK1IP1, BIRC5, MARCHF8, MYBL2, SPARC, ARRB2, GREB1, MPP1, S100A12, AURKB, CD2, ALAS2, AHSP, NLGN4X,
KIF15, DCXR, TFF1, SERPINB6, PRKD3, DHTKD1, THYN1, NES, CDCA3, CETN2, PPP3CB, MOXD1, SLC47A1, ZBTB18, AGPAT1, ZDHHC4, LMOD1, STEAP1, IDH2, IFRD2, ECI2, KANK2, TMEM38B, LMNB2, SPC25,
RBM38, SLC22A4, TARP, WFDC1, MAP3K5, KIF11, KIF20A, CTSS, PIP4K2B, SRPX, HMBS, ATP10B, KRCC1, PRUNE2, TMEM158, CD8A, CNN1, PRKACB, GYPC, LTA4H, C7, PRF1, COQ2, HADHA, PGD,
IMPDH2, SORBS1, GCA, PRDX2, EPB42, IGFBP3, CDC42EP3, EIF2AK2, KIF1B, PRPF4, TCFL5, RNASEH2A, PSIP1, NTS, PCSK1, PTPRZ1, PSRC1, LGALS13, QPCT, MEIS2, ASPM, SLC2A4RG, PIMREG, IMPA2, COL4A6,
PDLIM3, RPS6KC1, NKG7, HYOU1, XK, B3GNT1, IGFBP2, FCN1, MUC16, TRIP13, NIBAN1, HMGN4, SLC25A11, ALDH5A1, ARID4A, SV2A, CADPS2, STON1, RHOT1, NEK2, MIPEP, MSLN, COL4A5, HAUS4, ZNF274,
PIP5K1B, ALDOC, MYBL1, COPS7A, DHRS3, DCAF10, BPHL, ZCCHC24, SALL2, COL1A2, FCER1A, KYNU, KLRB1, CCNF, DNAJC12, SUB1, TYRO3, ACP6, GSTT1, NIPSNAP1, PPP3CA, HSDL2, CCR2, GNAL, DIXDC1,
LANCL1, ANKS1B, IQCE, SLC4A4, PRIM1, CDCA4, TRMT5, ANPEP, GPM6A, TPM2, AMPD1, RAD51, ATRAID, ERLIN2, ABHD10, APPL1, ALDH1A1, COX15, CCL5, SYNM, GPD1L, IFITM1, MNDA, ADCY3, TDP1,
ATP2A2, NCAPD2, WT1, EPHB2, EPN2, DIRAS3, GNLY, SFRP1, ANXA6, MB, KCNMB1, SCNN1A, PRUNE1, CEP68, LTF, PLGRKT, HS2ST1, PPP2R5C, BHLHE41, EEF1A2, APPBP2, RUVBL1, DNTT, DCTD, TM6SF1,
SORD, EXO1, CHEK2, MRPS16, TMEM14B, HIP1, CD3E, OIP5, SUCLG2, LDLRAP1, ALOX5, ASH2L, TEAD4, SERPINE2, HMMR, DET1, KCTD3, CD9, CEP55, FAM20B, AURKA, PACSIN3, MYH10, LPGAT1

Set: TRMT10C
tRNA methyltransferase 10 homolog C (S. cerevisiae). This gene encodes the precursor of a subunit of the mitochondrial ribonuclease P, which is involved in 5' processing of mitochondrial tRNAs. The encoded protein may confer RNA-binding capacity to mitochondrial ribonuclease P and may be essential for transcript processing, RNA modification, translation and mitochondrial respiration. [provided by RefSeq, Nov 2012] (NCBI Entrez Gene Database, 54931)
Link: https://ncbi.nlm.nih.gov/gene/54931
